Gene list: PTPRJ
Species: Homo sapiens
Database: Harmonizome dataset CM4AI KOLF21J CRISPRi Gene Perturbation Atlas
Description: protein tyrosine phosphatase, receptor type, J. The protein encoded by this gene is a member of the protein tyrosine phosphatase (PTP) family. PTPs are known to be signaling molecules that regulate a variety of cellular processes, including cell growth, differentiation, mitotic cycle, and oncogenic transformation. This PTP possesses an extracellular region containing five fibronectin type III repeats, a single transmembrane region, and a single intracytoplasmic catalytic domain, and thus represents a receptor-type PTP. This protein is present in all hematopoietic lineages, and was shown to negatively regulate T cell receptor signaling possibly through interfering with the phosphorylation of Phospholipase C Gamma 1 and Linker for Activation of T Cells. This protein can also dephosphorylate the PDGF beta receptor, and may be involved in UV-induced signal transduction. Multiple transcript variants encoding different isoforms have been found for this gene. [provided by RefSeq, Jul 2008] (NCBI Entrez Gene Database, 5795)
Set type: gene perturbation
Association: gene-gene perturbation associations by differential expression of gene A following perturbation of gene B
Measurement: gene expression by RNA-seq

Increased expression (270):
ZNF98, ALOX15, KNG1, OR52A5, SPINK6, SLC16A11, SCGB3A1, ADRB2, TSGA13, PKP1, OR2B6, GLYAT, RRAD, CTRC, ROBO4, SCG2, SLC22A14, TAS2R5, C7orf78, MYT1L, XPNPEP2, GPR75, INHBC, ALB, HTR6,
CARD18, SLC5A7, COLEC10, IFI44L, SIRPB1, OR10A2, DPPA3, C8orf74, SHD, LRRIQ4, NPIPA8, GPR101, NCCRP1, CRYGB, MYO16, GYS2, RNF39, LVRN, KHDC3L, KCNIP3, MOGAT3, SH2D6, PTAFR, TKTL1, PTH2,
MSC, ASPA, MFAP5, SLC39A4, CYP4F12, NLRP10, TMEM79, ACTL7A, HIC1, TAS2R31, LOC114841035, GPR35, VN1R1, SRGN, ACSL5, CMIP, ASB9, GPR37L1, MAGIX, C4orf50, NDP, LRRN4CL, ABCB11, LTB4R2, FKBPL,
KIAA0040, C19orf85, C17orf113, LOC124904542, SMIM43, H3C14, CIROP, CRACDL, DNAI7, VEGFD, MYOCOS, CARS1, PHF24, NOXA1, TIMD4, RBM44, CD79A, OR8D4, CD48, CYP2F1, AMBP, POLR2J2, NXPE2, TRIM67, CLDN2,
MAP1LC3C, PTPRQ, OASL, FAM178B, TMEM236, CYP3A4, LRRC3C, MTMR11, GTSF1, SAA2, UTS2, CNTFR, CELA2A, PIWIL1, PRR18, SLC9A2, TLR6, NHLRC1, ERAS, PRDM1, LRCOL1, ADAM2, SLC52A1, F2RL3, NPFFR1,
C11orf16, CD52, CDH10, CLEC4C, IRGM, APBB1IP, AGXT2, P2RY13, IL21R, C2orf66, TMCC2, LRRC4C, RSAD2, DNAJB13, RAD21L1, NLRC3, CEBPA, KLHL6, KCNS1, CTAGE9, DGCR6, SCML4, MS4A7, CHI3L1, MYH7B,
NBPF20, FAIM2, ERVV-1, OPTC, GPRC6A, RSPH9, MEPE, LMX1B, LMX1A, DRC7, PSMB4, MOS, TMPPE, TEX12, SAMD9, MESP1, CFAP61, CRYBA4, KLHDC8A, NT5C1B, PENK, CTSF, ATP10B, NCOA2, CD27,
CFP, CDCP2, PATE2, FSTL3, TWIST1, TMPRSS13, GPR78, PPEF2, TTC36, PRSS21, TMEM156, IRX3, CLNK, STOML3, SPAG6, NLRP9, GRAP2, TMEM45B, SMIM1, OR56B1, FADS6, APOH, SCGB1A1, POFUT1, HSPB7,
C2CD2L, SGSH, PLEKHS1, PLA2G4E, CABP5, EMCN, ZNF215, FRMPD2, GNB3, TRIM29, FGF16, PRSS22, RSBN1, TSNARE1, UBP1, NTPCR, FOS, PDGFRA, AP1S3, LMOD1, SPIDR, SERPING1, MAGEA4, TWF1, PNN,
DNAJC5, DEXI, BMP8B, WFDC1, EXT1, COX6A1, ADAMTS6, MSANTD3, VCP, SERPINE2, COL14A1, ZSCAN32, UBE2I, ARHGAP35, RPRD1A, PTMA, GPC6, C1QL1, DENND5B, MGAT4C, ZPR1, RILPL1, JAKMIP3, ANXA4, STK17A,
HNRNPR, FAM219B, PAXBP1, ADCY6, HTR1F, TNIK, TSEN34, TMBIM1, LRFN5, NOD1, NUDC, PPIL4, UBA6, AKAP7, CPSF4, C16orf95, LNPK, PCBP1, NHLRC2, PERP

Decreased expression (128):
RNF207, SGSM2, ZBTB32, ZNF713, C1orf50, TMEM59L, ENPP2, CD7, ARHGEF40, GHRL, C5orf63, SAMD14, GDF5, RXRB, MARCHF11, METTL27, PGM1, USP2, TUBGCP2, UBXN2A, GBGT1, ANO7, NOTCH1, SORCS1, TNFRSF25,
TRIB3, CDH12, ASB2, NPB, GPRASP1, ICAM1, VIPR2, TRAF3IP3, MINAR1, AGBL1, KCNH1, ASIC4, TSPAN2, DNAJC5G, SLC35D3, PCDHA7, ACTL10, RSPO3, FBLN5, ARSA, CA4, SLC22A25, MEI1, ITLN2, IL11,
ZNF835, AKNAD1, STAB1, CASS4, IGSF6, C11orf98, GAS2L3, ELP2, FBN1, RAPGEF5, RMND1, EZH2, EBNA1BP2, GLP1R, H3C1, CCDC160, SNRPA, DIDO1, IMP4, SNAPC3, YIPF3, NTN4, CHST13, KMT2B, SNX27,
RGPD2, ZP3, MTIF3, ZNF256, SOWAHC, FOXP2, ADORA1, SPMIP6, TSLIG3A, ADAM32, ITGA6, CRBN, BACH1, GEM, HEXB, KATNB1, CSPP1, PTTG1IP, TMEM92, PTPRJ, PDHX, PDK3, OR3A2, PHC2, TIMM10,
RUNDC3B, PLXNB2, SNCB, LRRC37B, TNPO1, DDX39B, ZNF592, SLC17A9, XKR6, DPYD, SNRNP70, TRIM9, GPRIN2, NCALD, FZD2, EEF2, NENF, ZNF510, GNB5, CALML4, ZBTB8A, PECR, PRPF4, FBXL14, SLC4A10,
BOC, CRYGD, SYNPO2
